# Ropivacaine (hydrochloride monohydrate)_CHP-212

Organism: Homo sapiens
Source: Harmonizome dataset Tahoe Therapeutics Tahoe 100M Perturbation Atlas
Set type: drug perturbation
Association: gene-drug perturbation associations by differential expression of gene following drug perturbation
Measurement: gene expression by RNA-seq

Ropivacaine (hydrochloride monohydrate) perturbation in CHP-212 cell line (Tahoe Therapeutics)

Increased expression (100):
VCL, VIM, HSP90AB1, EEF2, RPS27A, GAPDH, MYH9, NALF1, PCBP2, MCL1, TLE4, VMP1, ZSWIM6, UBC, PDE4D, MSI2, PTPRM, ENO1, RPL23, ATXN1, HSP90AA1, DSCAM, NPM1, SMURF2, LIMCH1,
SMAD3, ACTG1, TIMP3, FMN1, INTS6, AHNAK, SFPQ, NAP1L1, GBE1, UBR5, FERMT2, NDRG1, TPM1, ACTN1, SLIT2, PPFIBP1, DNAJC5, NFAT5, SENP6, HNRNPA2B1, ASPH, MEF2A, RPS3, MBNL1, TMSB10,
RERE, TIMP2, PRKCA, PLAT, STC1, AUTS2, NR4A3, PRRC2C, ASCC3, HSP90B1, SET, RPS12, RPL31, ST6GALNAC3, RPL37A, EFNA5, APP, KTN1, CUL3, MYO6, CTNND1, SPDYA, PTK2, CDK12, SRRM2,
APLP2, BMPR2, VPS13B, PRRC2B, LRRFIP1, RPS17, ZMIZ1, IQGAP1, SMYD3, ZYX, HIVEP2, TPM3, CTNNA1, PABPC1, TPR, JUN, ASH1L, TRA2A, KDM4C, FN1, PKM, ZC3HAV1, PRKAR1A, CAMK1D, MACF1

Decreased expression (100):
- IGF2 (insulin like growth factor 2)
- NRG1 (neuregulin 1)
- DDX1 (DEAD-box helicase 1)
- LGR5 (leucine rich repeat containing G protein-coupled receptor 5)
- SYT1 (synaptotagmin 1)
- LINGO2 (leucine rich repeat and Ig domain containing 2)
- ADAMTS9 (ADAM metallopeptidase with thrombospondin type 1 motif 9)
- PTPRD (protein tyrosine phosphatase receptor type D)
- HSPA5 (heat shock protein family A (Hsp70) member 5)
- LRFN5 (leucine rich repeat and fibronectin type III domain containing 5)
- NCAM2 (neural cell adhesion molecule 2)
- RBMS3 (RNA binding motif single stranded interacting protein 3)
- HS3ST3A1 (heparan sulfate-glucosamine 3-sulfotransferase 3A1)
- HAND2 (heart and neural crest derivatives expressed 2)
- SREBF2 (sterol regulatory element binding transcription factor 2)
- PTPRK (protein tyrosine phosphatase receptor type K)
- ZNF804A (zinc finger protein 804A)
- MAPK10 (mitogen-activated protein kinase 10)
- NPEPPS (aminopeptidase puromycin sensitive)
- DENND4A (DENN domain containing 4A)
- AOPEP (aminopeptidase O (putative))
- ZNF33B (zinc finger protein 33B)
- GPC5 (glypican 5)
- RPS6KC1 (ribosomal protein S6 kinase C1)
- KCNT2 (potassium sodium-activated channel subfamily T member 2)
- COL4A6 (collagen type IV alpha 6 chain)
- PDE3A (phosphodiesterase 3A)
- PACS1 (phosphofurin acidic cluster sorting protein 1)
- TRIB2 (tribbles pseudokinase 2)
- TNRC6B (trinucleotide repeat containing adaptor 6B)
- ARF1 (ARF GTPase 1)
- GAB2 (GRB2 associated binding protein 2)
- TAF1D (TATA-box binding protein associated factor, RNA polymerase I subunit D)
- ENPP2 (ectonucleotide pyrophosphatase/phosphodiesterase 2)
- LRBA (LPS responsive beige-like anchor protein)
- MON2 (MON2 regulator of endosome-to-Golgi trafficking)
- MMAB (metabolism of cobalamin associated B)
- BICD1 (BICD cargo adaptor 1)
- TRIO (trio Rho guanine nucleotide exchange factor)
- LGALS3BP (galectin 3 binding protein)
- TCERG1 (transcription elongation regulator 1)
- HIF1A (hypoxia inducible factor 1 subunit alpha)
- ARFGEF2 (ARF guanine nucleotide exchange factor 2)
- RPS6 (ribosomal protein S6)
- STARD4 (StAR related lipid transfer domain containing 4)
- MATR3 (matrin 3)
- DNAJC1 (DnaJ heat shock protein family (Hsp40) member C1)
- RPL34 (ribosomal protein L34)
- CDC27 (cell division cycle 27)
- LRPPRC (leucine rich pentatricopeptide repeat containing)
- ADAR (adenosine deaminase RNA specific)
- PDZRN3 (PDZ domain containing ring finger 3)
- PTPRE (protein tyrosine phosphatase receptor type E)
- DKK2 (dickkopf Wnt signaling pathway inhibitor 2)
- CLINT1 (clathrin interactor 1)
- ZNF33A (zinc finger protein 33A)
- PCNX1 (pecanex 1)
- H1-0 (H1.0 linker histone)
- MTDH (metadherin)
- RASSF8 (Ras association domain family member 8)
- PEG10 (paternally expressed 10)
- LTN1 (listerin E3 ubiquitin protein ligase 1)
- ANK2 (ankyrin 2)
- CD46 (CD46 molecule)
- STOX2 (storkhead box 2)
- NREP (neuronal regeneration related protein)
- LONRF2 (LON peptidase N-terminal domain and ring finger 2)
- INTS2 (integrator complex subunit 2)
- SLC8A1 (solute carrier family 8 member A1)
- SOS1 (SOS Ras/Rac guanine nucleotide exchange factor 1)
- ATXN2 (ataxin 2)
- TENT5A (terminal nucleotidyltransferase 5A)
- BCL2L13 (BCL2 like 13)
- RBBP6 (RB binding protein 6, ubiquitin ligase)
- EIF1 (eukaryotic translation initiation factor 1)
- HERC1 (HECT and RLD domain containing E3 ubiquitin protein ligase family member 1)
- NME2 (NME/NM23 nucleoside diphosphate kinase 2)
- KLHL5 (kelch like family member 5)
- PJA2 (praja ring finger ubiquitin ligase 2)
- AKAP9 (A-kinase anchoring protein 9)
- UBE2O (ubiquitin conjugating enzyme E2 O)
- PRR11 (proline rich 11)
- TMEM39A (transmembrane protein 39A)
- NSD3 (nuclear receptor binding SET domain protein 3)
- CLTC (clathrin heavy chain)
- RNF150 (ring finger protein 150)
- IKBIP (IKBKB interacting protein)
- GAREM1 (GRB2 associated regulator of MAPK1 subtype 1)
- ANKRD17 (ankyrin repeat domain 17)
- IARS1 (isoleucyl-tRNA synthetase 1)
- SOD2 (superoxide dismutase 2)
- ARHGAP24 (Rho GTPase activating protein 24)
- GLI3 (GLI family zinc finger 3)
- SSBP2 (single stranded DNA binding protein 2)
- IFIH1 (interferon induced with helicase C domain 1)
- FAM204A (family with sequence similarity 204 member A)
- PRRC1 (proline rich coiled-coil 1)
- GFPT1 (glutamine--fructose-6-phosphate transaminase 1)
- DDX17 (DEAD-box helicase 17)
- PMP22 (peripheral myelin protein 22)
